Silenced gene: TNRC18
Species: Homo sapiens
Database: CM4AI KOLF21J CRISPRi Gene Perturbation Atlas, Harmonizome

Up-regulated genes (275):
MSRB3 NRG2 FAM90A1 OR52H1 RANBP3L EXOC4 OR2B6 ERLIN1 H2AC25 SLC38A3 C11orf87 RAET1E ANKEF1 PRDM7 BPNT1 LRRC3 SPATA31G1 LRRC74B CD53 GEN1 STAB1 CCDC159 FPGT PCDHA3 ANKRD7
DMRT1 OPRL1 ASMT G6PC2 CEP19 CLCN1 ADAMTS9 DLX4 CFAP276 APOB GAGE10 BIN2 COL20A1 PLA2G1B ZNF80 RGL4 HTR1B PANK1 DNM1L FUOM PIM1 DDA1 DOLK TRIM63 SLC26A7
PPP1R12B ENTPD6 TMPRSS6 HLA-DOB SDS CPLANE2 POU3F3 C8orf90 CDH22 AMPD1 ANXA8 NWD2 S100G PALM3 RDH8 CCDC9B SCN1B PLXNA3 TMC3 IK DNAI2 ZSWIM2 NCOA6 EHMT2 VSIR
BET1L BNC1 KIF25 PNMA8B LIMS3 TNR F13B SCARA5 GCKR NT5C1B LPO EDDM3A SPATA31C2 ZNF433 SFTA2 CDK3 GABRR1 ZSCAN20 BTNL8 VCX3B METTL27 HTR1D FPR2 SUGP1 TREML1
ADGRF5 HBA2 SPATA31H1 NAT10 SPINK4 CST1 ZNF777 ADAM8 CDR2L ARHGEF38 CUEDC1 CCNP LPAR5 B4GALNT1 PHB2 GIPR OR5A2 MYOCOS SLC5A5 TGFB1I1 AOC1 CCER2 ZNF814 PROZ TM4SF1
KLRF1 CCN6 THEM6 IL23R ASIC4 CBLIF MYBPHL CLYBL FBXL16 MRC1 OVGP1 TMEM215 BNIP2 PEAK3 CPHXL PRX BRDT LRRK2 CSNK2A3 PCDHGA7 PRM1 S100B TENT5D H3C3 ADRB1
CBY2 NPIPA5 NPIPA8 IL1R1 LOC114841035 DRP2 NSMCE3 LY6G6C TFG HPX CCDC38 TDRD10 TRIM10 RGPD2 SIGLEC10 GBP6 EBF4 STK38 PET117 PLA2G4E ADTRP FYB2 SPDEF ZMYM5 MYBPC1
AKT2 RHOV TEX38 SPATA17 THSD8 SHOX2 TMPRSS3 GTSF1 RAP1GAP SLCO2B1 NOTUM C19orf38 VMO1 RTP3 CEP170 LEFTY1 PIGF OR2A1 FBXW12 SPHK1 MRLN GK ERMN CLEC14A GALNTL6
DEPP1 NLRP6 CRH KDM4B GRIA3 NAPSA CPLX1 TUBA4B PDE7B GRK7 HMX2 NFATC4 KCNMB1 AXDND1 CRYZL2P-SEC16B MARCOL TDRD6 CCDC175 ZNF254 ORM2 UBE2V1 KCNK16 SMCO3 INHBB RAP1A
ANKRD63 ZNF350 PRTN3 GGT5 ACADS DAW1 FOXD1 RAB40A ATF2 UPK1B NCF4 RNF183 LOX ACSM1 CXCL1 CERCAM SAP25 KIAA0586 OARD1 IL16 ZNF519 LIX1L GPR61 OR10A2 MORN5
GLS2 KIF9 HLX GOLGA8H MYZAP RFPL2 USP11 MTFR1 NAA10 CLEC4D MYH13 CD52 KCNK3 SPDYE11 SLA2 RAB21 KLHL30 SLC28A2 COX7B2 TBX22 IFIT1B CFAP144 SLC39A5 C8orf48 PCDHAC1
